Samble Kif1-Binding Kbp Self-Renewing GSE84861 1
Mus musculus, Enrichr library RNAseq Automatic GEO Signatures Mouse

Study: GSE84861
Set type: genes differentially expressed between conditions of a GEO RNA-seq study

Up-regulated or higher (250):
Ipmk Txlnb Arl14epl Mageb16 Atp5pb Alyreffm17 Mrpl11 Gm28778 Gm21036 Cbr3 Gsta4 Arl4c Higd1a Rab27a Nxt2 Utp23 Tex19.1 Gm11800 Vwa3b Parp10 Hprt1 Gm15128 Smoc1 Skp1 Mtap
Cct2 Blmh Nap1l1 Kifbp Otx2 Hmcn2 Cstf2t Pnrc1 Glrx3 Lrrc3 T Nkx1-2 Tagln Clcnka Arln Ddit4 Rab15 Tomm5 Pgk1 Cyb5a Rpf2 Ceacam20 Gm5844 Aldh9a1 Nxf3
Tuba3a Rps12-ps3 Fam161a Mt2 Pim2 Calcoco2 Adk Rpp14 Rec114 Sh3bgrl Mrpl20 Plk2 Vwa5a Rhox6 Prdx6 Manba Rps3a3 Nup62cl Cyyr1 Nmd3 Plcg2 Rragd Phb1 Dnmt3b Psma7
Rnf17 Id3 S100a10 Gabarapl1 Pnma5 Zscan4c Tpt1-ps3 Aif1l Gm8186 Pls3 Cct3 Gm21596 D630023F18Rik Zscan4d Gtf2e1 Tpm1 Plac8 Zfp365 Ccdc117 Palld Zscan4a Anxa8 Gca GM21293 Plekha2
Lhpp Sms Zic2 Uba2 Tcstv2b Gm12693 Sinhcaf Eif1 Morf4l1 Enpp2 Ptpn6 Bnip3 Msh2 Grpel1 Hs6st2 Gm28539 Eif1ad8 Impact Tbx4 Pitx2 Alyreffm14 Adsl Gm14434 Gm11677 Eif3f
Tpi1 Fbxo15 Eif4a3l2 Mta3 Chmp5 St13 Gab1 Efs Sap18b Cxcl12 Rrp15 Caap1 Stip1 Rhpn2 Ctnnal1 Gm27029 Alyreffm15 Usp26 Hnf4a C1d Ccs Oat Alyreffm16 Alyreffm13 Ada
Fmr1nb Morc1 Mdh1 Gm4540 Fhl1 AU015836 Sdc4 Rsl24d1 Mtus2 Chst15 Gm21378 Ccno Zscan4f Snrpn Colec12 Gm7336 Zic5 Zscan4e Gm21037 Skic8 Etfa Lef1 Ldhb Slc5a4b Rcan1
Rprd1a Psma6 Rhox5 Me1 Nmt1 Ggct Arrb1 Mlana Pou3f1 Nit2 Dcaf13 Gm20784 Hdac1-ps Gbp2b Serpinb6a Ifitm1 Bcl10 Prps1 Hat1 Prim2 Alyreffm5 Inpp5d Gask1b Zfp626 Galnt6
C1qbp Pkm Serpinb9 Sord Sohlh2 Dglucy Tceal9 Echdc1 Abhd5 Klhl13 Spn Tfap2c Srp9 Tdrd12 Igfbp3 Oaz2 Lefty1 Slc33a1 Trmt112-ps2 Grhl2 Gstm1 Psma4 Slu7 Hscb Casp3
Plcd4 Snapc5 Rpl7 Pir Psma1 Nudt18 Psma5 Csrp1 Cenps Dnaaf10 Mycn Ahr Rp2 Cops5 Btg1 Etfb Gm6072 Hmgxb4 Upp1 Zmat2 Map2k1 H3f3b Fundc1 Eif4a3l1 Ldha

Down-regulated or lower (249):
2900026A02Rik, 9330159F19Rik, Aars2, Abca1, Abca2, Abcc5, Adam23, Adamts10, Adcy1, Adgrb1, Adgre5, Adgrl1, Agrn, Agtrap, Ahdc1, Ankrd33b, Ap1s3, Ap5z1, Arhgap23, Arhgef10, Arrdc2, Arv1, Atg2a, Atp11a, Atp13a1,
Atp2a3, Aup1, B430203G13Rik, B4galt5, B4galt6, Bahcc1, BC037034, Bcam, Bmp4, Brd10, CAAA01147332.1, Cacna1a, Cacnb1, Capn2, Cavin1, Ccdc88c, Ceacam1, Celsr1, Celsr3, Cep250, Chga, Chrd, Cic, Ckap4, Clcn2,
Clcn7, Cmtm7, Cnot12, Cntfr, Cobl, Col4a1, Coro2b, Cplane1, Cpsf7, Crebbp, Crtap, Crybg3, Csnk1e, Ctsa, Ctsf, Cubn, D16Ertd472e, Dgke, Cit, Dlc1, Dock6, Emp1, Epha2, Erdr1x, Esam,
Esyt1, Esyt3, Erf, Etv4, Exoc3l, Fam193a, Fam20c, Fbrs, Fhip2a, Fignl2, Fry, Fzd5, Gcn1, Gfra2, Gli2, Glis2, Glrb, Gm13722, Gm37009, Gm38356, Gm43540, Gm8623, Gm8956, Golm1, Grik3,
Grk1, Hbegf, Hsd17b11, Hspg2, Ifitm3, Igsf21, Ints1, Iqgap3, Irak3, Islr2, Itga3, Itga5, Itga6, Itga9, Itpk1, Itpr3, Jam2, Jarid2, Kank4, Kdm6b, Kif26a, Kifc3, Klf5, Kmt2b, Lama1,
Lama5, Lamb2, Lamc1, Lamc2, Laptm5, Lemd2, Lifr, Lix1l, Lmna, Lpcat3, Sap25, Lrp1, Ltbp4, Ly75, Man2a2, Med12, Mmp14, Mras, Ms4a6c, Msc, mt-Atp6, mt-Atp8, mt-Co1, mt-Co2, mt-Co3,
mt-Cytb, mt-Nd3, Mtcl3, Mx1, Myo18a, Nbeal2, Ncam1, Nectin1, Nfib, Nfic, Nid1, Nkx6-3, Nol4l, Nrm, Ntn1, Nynrin, Obsl1, Or51ab3, P4htm, Parvb, Pcdhgb5, Pck2, Pcnx3, Pcolce, Pcsk6,
Pdgfra, Pdzd2, Pgpep1l, Piezo1, Pigb, Pkib, Plec, Plekhg5, Plxnb2, Pnpla6, Pou4f2, Ppm1j, Ppp1r18, Prkcg, Pkd2, Prpf40b, Prrc2a, Tns1, Rapgef3, Robo4, Rrbp1, Cabp1, Sema5b, Sema6c, Setd1b,
Sfrp1, Sfrp4, Spp1, Shank1, Slc1a5, Slc29a1, Slc37a1, Slc41a1, Slc44a2, Slc47a1, Slc4a2, Slc6a1, Slc6a6, Slc6a8, Slc7a1, Slc7a5, Slc9a1, Smarcd3, Sned1, Spry4, Ssbp4, Steap2, Szt2, Tamalin, Tbx3,
Tesc, Tet2, Tfcp2l1, Tgfbi, Tmed10, Tmem181a, Tmem259, Tnfrsf25, Tnrc6c, Triml1, Trps1, Tsc2, Unc13a, Usp11, Vangl1, Zcchc14, Zdhhc18, Zdhhc21, Zfhx2, Zfp236, Zfp276, Zfp488, Zfp704, Zfta
